Organism: Homo sapiens
Source: Harmonizome dataset NIBR DRUG-seq U2OS MoA Box Gene Expression Profiles
Set type: drug perturbation
Association: gene-drug perturbation associations by differential expression of gene following drug perturbation
Measurement: gene expression by RNA-seq

Increased expression (3):
CNIH2, LRCH2, CNPY1

Set: AD-18-XC14_0.01uM
Dose=0.01uM, 10-Deazaaminopterin, Folate Antagonists targeting FOLR1 (Novartis, 100516)
Link: https://pubchem.ncbi.nlm.nih.gov/compound/100516
